Organism: Homo sapiens
Source: Enrichr library LINCS L1000 Chem Pert Consensus Sigs
Set type: genes differentially expressed after treatment with a drug or compound
Resource: https://maayanlab.cloud/sigcom-lincs/#/Download

Up-regulated or higher (246):
ABAT, ABCC4, ACSL1, ACTG2, ADCY9, ADH5, AGPS, AGT, AKAP12, AKR1C1, AKR1C2, AKR1C3, ALB, ALDH1A1, ALDOB, AMDHD2, ANPEP, ANXA4, APOB, ASAP2, AZGP1, BBOX1, BCL2L1, C2, C5,
CA2, CALM3, CALR, CAMK2N1, CAPG, CASP10, CCDC86, CCR2, CD200, CD52, CD58, CD69, CD70, CDC20, CDC25B, CDC42EP3, CDC6, CDK5R1, CES2, CHN2, CNN1, COL4A6, COTL1, CRYBG1, CSRP1,
CTSZ, CYP1B1, CYP3A5, DDX10, DDX47, DEFA5, DES, DHRS2, DHX35, DLK1, DPYD, DRAM1, EGF, EIF4G1, ELANE, ELF5, EMX2, ENPEP, ENPP2, ENTPD1, EPS8, ESPL1, FABP6, FAM117A, FBP1,
FCHO1, FGF13, FHL1, FKBP11, FKBP1B, FLT1, FOXG1, G6PD, GALE, GIMAP6, GLRX, GNAS, GNG11, GOLGA8A, GPC3, GPD1L, GREM1, GSTA1, HAT1, HOXB2, HOXB6, HS2ST1, HSPA1A, HSPA8, HSPH1,
IFI30, IFITM3, IFRD2, IGFBP2, IGFBP5, IL17RB, IMPA2, IPO13, IQGAP2, JMJD6, KCNJ2, KLHL41, KRT18, KRT24, KRT7, LAMA4, LGALS2, LGALS4, LMO2, LPCAT4, LRP5, LTF, LYZ, MAGEA12, MAGEA3,
MAGEA6, MAOB, MDFIC, MET, MGAM, MGP, MINPP1, MLLT11, MPST, MTTP, MYBL2, MYL6B, NADK, NCAPD2, NCAPH, NID1, NQO1, NRGN, NSMF, OLFM4, P2RX5, P4HA2, PACSIN3, PAN2, PAX5,
PCBP2, PCK1, PCP4, PDE10A, PDLIM3, PFKM, PGC, PIK3C2B, PIPOX, PKIA, PLAC8, PLBD1, PLCB1, PLIN2, PLN, PLOD1, PLXNA2, PNMA2, POLE2, POU2AF1, PPL, PPP1R16B, PPP1R3C, PRKCA, PRR15L,
PSCA, PSME4, PTGIS, QPRT, RAB29, RASGRP1, RCAN2, REG1A, REG3A, RGS1, RGS2, RGS5, S100A10, S100A8, S100P, SAP30, SDC2, SERPINA1, SERPINE2, SFRP1, SKP2, SLAMF1, SLC1A1, SLC2A4RG, SLC3A1,
SLC47A1, SLCO4A1, SNAP23, SPATS2L, SPINK1, SPRY1, SST, ST18, STAP1, STAU1, STC1, SULT1C2, SUV39H1, SVIL, SYNM, TARP, TBC1D31, TBC1D4, TBL1X, TFF1, TFF2, TM4SF20, TMEM131L, TMEM97, TNIK,
TNNI2, TOR1A, TPD52L2, TPK1, TPM2, TRAF5, TRIB2, TSPAN8, UAP1L1, UBR7, UGT2B28, USP15, USP7, VCAM1, VPS72, VWF, WNT5A, XPNPEP2, YBX3, ZEB1, ZNF318

Down-regulated or lower (239):
ABCA1 ACKR3 ADAM28 ADAP2 AGTR1 AHNAK2 AKIRIN1 ALDH5A1 ALOX5AP ANXA3 APOD AREG ARHGEF40 ASCL1 ATF3 ATP2B4 ATP6V1G1 ATP8B1 AVPI1 BAMBI BPHL BTG3 C1QTNF1 CADM1 CAMLG
CCN3 CCNB1 CDC42EP4 CDIPT CDKN1B CEP70 CETN3 CHD9 CHGB CIB1 CIDEA CLDN1 CNTNAP2 COL5A2 CORO1A COX17 COX6C COX7C CPNE3 CRIP2 CRK CSF1R CTSK CTSS CX3CR1
CXCL13 CXCL3 CYBB CYP1A1 CYP4B1 DECR1 DIAPH2 DIP2A DLL3 DNAJC12 DUSP5 DYRK3 EGR3 EHD3 EIF2S3 EIF5A ESR1 ESRP1 EYA2 F3 FAIM FAM107A FBLN1 FBXW12 FCGBP
FOSB G0S2 G3BP1 GBP1 GJA1 GNAI1 GPM6B GPX3 GSTZ1 HAL HAUS2 HBB HIGD2A HLTF HPRT1 HSPA12A HSPA2 HTRA1 IFI27 IFI6 IFIT1 IFITM1 IFT74 IGF1 IL1A
IL1B IL2RG IL6R IRF7 ISG15 ITM2B JUNB KIAA0753 KLF10 KLF6 KLK10 KLK11 KLK7 KLK8 LAMC2 LEFTY1 LGALS3BP LIF LITAF LRRC15 LRRN3 LSP1 LUM LYN LYPLA1
LYRM4 MATN2 MFAP4 MGLL MMP8 MNT MX1 MX2 MXRA5 NAT1 NDEL1 NDFIP1 NDUFS4 NEFH NGRN NMB NMNAT2 NOTCH2NLA NOX1 NPIPB3 NPY1R NR1D2 NR1H2 NR4A1 NR4A2
NR4A3 NRIP1 NRIP3 OASL OLFM1 PDCD4 PEBP1 PELI1 PFKFB3 PHLDA3 PID1 PIGZ PIP PJA2 PLGRKT PMP2 POLR2I PORCN PPIP5K2 PRELP PRKAR2B PRPF4 PTGDS PTHLH PTN
PURA RAMP3 RBM34 RELB RGS10 RIPK2 RNF144A RNF167 RNF5 RSAD2 SARAF SCGB2A1 SCGB2A2 SCNN1A SCUBE2 SELENOP SERINC5 SERPINB2 SFRP4 SLC26A2 SLITRK5 SNX7 SPAG1 SPARC STAB1
STAR STC2 STEAP1 STK10 SUSD4 SYBU TAGLN2 TAOK1 TBCA TBCB TFPI2 THBD THBS1 THBS4 TMBIM4 TMEM50A TNS3 TOMM20 TREM1 TRIM22 TSPAN13 TTC19 TTC39A TUFT1 TXNIP
UBAP2 UGDH UQCRB USP18 VPS28 VPS4B VTCN1 WDR45B WFDC1 WFDC2 ZIC1 ZNF160 ZNF331 ZNF721

Gene list: GSK-0660
